Compound: Prestwick-1080
Species: Homo sapiens
Database: DSigDB
Evidence: expression signature from Connectivity Map microarrays

Up in MCF7 cells (2):
RPS11 RPLP2
